LJP007 A549 24H-NVP-TAE226-0.12
Homo sapiens, Enrichr library LINCS L1000 Chem Pert

Set type: genes differentially expressed after treatment with a drug or compound
Resource: https://clue.io/

Up-regulated or higher (9):
ACSL3, CTBP2, GOLM1, GULP1, JAG1, LTBP1, LXN, MAFF, TCF4

Down-regulated or lower (6):
- LTF (lactotransferrin)
- DHRS2 (dehydrogenase/reductase 2)
- IDO1 (indoleamine 2,3-dioxygenase 1)
- DLK1 (delta like non-canonical Notch ligand 1)
- FKBP14 (FKBP prolyl isomerase 14)
- ITM2A (integral membrane protein 2A)
